Organism: Homo sapiens
Source: Harmonizome dataset CMAP Signatures of Differentially Expressed Genes for Small Molecules
Set type: small molecule perturbation
Association: gene-small molecule associations by differential expression of gene following small molecule perturbation
Measurement: gene expression by microarray

Increased expression (100):
- ACKR3 (atypical chemokine receptor 3)
- ACOX3 (acyl-CoA oxidase 3, pristanoyl)
- AKAP13 (A-kinase anchoring protein 13)
- ANXA10 (annexin A10)
- ARTN (artemin)
- ATAT1 (alpha tubulin acetyltransferase 1)
- ATP11A (ATPase phospholipid transporting 11A)
- BAZ1B (bromodomain adjacent to zinc finger domain 1B)
- BBS9 (Bardet-Biedl syndrome 9)
- CACNG4 (calcium voltage-gated channel auxiliary subunit gamma 4)
- CASZ1 (castor zinc finger 1)
- CCKAR (cholecystokinin A receptor)
- CEP72 (centrosomal protein 72)
- CLDN8 (claudin 8)
- CSF1R (colony stimulating factor 1 receptor)
- CSF2RA (colony stimulating factor 2 receptor subunit alpha)
- CWF19L1 (CWF19 like cell cycle control factor 1)
- DAG1 (dystroglycan 1)
- DAPK3 (death associated protein kinase 3)
- DBH (dopamine beta-hydroxylase)
- DDIT3 (DNA damage inducible transcript 3)
- DHODH (dihydroorotate dehydrogenase (quinone))
- DSC2 (desmocollin 2)
- DUSP1 (dual specificity phosphatase 1)
- ELK4 (ETS transcription factor ELK4)
- EMSY (EMSY transcriptional repressor, BRCA2 interacting)
- ERN2 (endoplasmic reticulum to nucleus signaling 2)
- ERO1B (endoplasmic reticulum oxidoreductase 1 beta)
- ETV1 (ETS variant transcription factor 1)
- ETV5 (ETS variant transcription factor 5)
- EXD3 (exonuclease 3'-5' domain containing 3)
- FBN1 (fibrillin 1)
- FCMR (Fc mu receptor)
- G3BP1 (G3BP stress granule assembly factor 1)
- GK3 (glycerol kinase 3)
- GOLGA2 (golgin A2)
- H4C4 (H4 clustered histone 4)
- HLA-DRB4 (major histocompatibility complex, class II, DR beta 4)
- HOXC8 (homeobox C8)
- HSP90B1 (heat shock protein 90 beta family member 1)
- HSPA6 (heat shock protein family A (Hsp70) member 6)
- IDI2-AS1 (IDI2 antisense RNA 1)
- IFIT2 (interferon induced protein with tetratricopeptide repeats 2)
- IL33R (interleukin 33 receptor)
- INCENP (inner centromere protein)
- ING4 (inhibitor of growth family member 4)
- KCNAB1 (potassium voltage-gated channel subfamily A regulatory beta subunit 1)
- KRT17 (keratin 17)
- LDAF1 (lipid droplet assembly factor 1)
- LIFR (LIF receptor subunit alpha)
- LPP (LIM domain containing preferred translocation partner in lipoma)
- MACF1 (microtubule actin crosslinking factor 1)
- MAN1A1 (mannosidase alpha class 1A member 1)
- MAP4 (microtubule associated protein 4)
- MAPK11 (mitogen-activated protein kinase 11)
- MCCC2 (methylcrotonyl-CoA carboxylase subunit 2)
- MED28 (mediator complex subunit 28)
- MGAT2 (alpha-1,6-mannosyl-glycoprotein 2-beta-N-acetylglucosaminyltransferase)
- MIIP (migration and invasion inhibitory protein)
- MLLT10 (MLLT10 histone lysine methyltransferase DOT1L cofactor)
- MTUS1 (microtubule associated scaffold protein 1)
- MYOZ3 (myozenin 3)
- NFKBIB (NFKB inhibitor beta)
- NPFFR1 (neuropeptide FF receptor 1)
- OASL (2'-5'-oligoadenylate synthetase like)
- PDE4DIP (phosphodiesterase 4D interacting protein)
- PDGFA (platelet derived growth factor subunit A)
- PF4 (platelet factor 4)
- PI4K2A (phosphatidylinositol 4-kinase type 2 alpha)
- PRKAR2A (protein kinase cAMP-dependent type II regulatory subunit alpha)
- PSORS1C1 (psoriasis susceptibility 1 candidate 1)
- PTCH1 (patched 1)
- PTGES (prostaglandin E synthase)
- PTPRN2 (protein tyrosine phosphatase receptor type N2)
- RARG (retinoic acid receptor gamma)
- RGS4 (regulator of G protein signaling 4)
- RMND5A (required for meiotic nuclear division 5 homolog A)
- RNF122 (ring finger protein 122)
- RRAD (RRAD, Ras related glycolysis inhibitor and calcium channel regulator)
- RSPH14 (radial spoke head 14 homolog)
- RYR1 (ryanodine receptor 1)
- SAT1 (spermidine/spermine N1-acetyltransferase 1)
- SLC23A2 (solute carrier family 23 member 2)
- SLC30A5 (solute carrier family 30 member 5)
- SMC1A (structural maintenance of chromosomes 1A)
- SORBS2 (sorbin and SH3 domain containing 2)
- SPOCK2 (SPARC (osteonectin), cwcv and kazal like domains proteoglycan 2)
- STEAP4 (STEAP4 metalloreductase)
- TBX1 (T-box transcription factor 1)
- TCF15 (transcription factor 15)
- THBS3 (thrombospondin 3)
- TMEM50B (transmembrane protein 50B)
- TRIM29 (tripartite motif containing 29)
- TSBP1 (testis expressed basic protein 1)
- TSPAN9 (tetraspanin 9)
- TTC9 (tetratricopeptide repeat domain 9)
- XIAP (X-linked inhibitor of apoptosis)
- ZBED4 (zinc finger BED-type containing 4)
- ZEB1 (zinc finger E-box binding homeobox 1)
- ZNF444 (zinc finger protein 444)

Decreased expression (100):
ABHD11, ACAD8, ACIN1, AGBL5, ALDH3A1, ANAPC2, ANG, ANKZF1, AP4M1, ARHGAP17, ARHGEF6, ASAP1-IT1, ATP10D, ATP8B2, ATXN2, BCAS3, BCOR, BDNF, CASC3, CEMIP2, CHPF, CNP, COCH, CUL9, DESI1,
DHX38, DNMBP, DPM2, ECSIT, EEF2KMT, ELAVL2, EVPL, FLCN, GALNT6, GAMT, GLT8D2, GRWD1, HAUS6, HERC1, IGFBP2, IMPACT, IP6K1, ITM2C, JADE1, JMJD4, JUNB, KCNN4, KIF23, KIFC1, KLC2,
LONRF3, LPAR6, LRFN4, LRRC8E, LSM2, LZTS3, MAGEH1, MAP3K6, MAPK7, MCRS1, ME3, MED9, MKS1, NAPG, NDRG4, NRSN2, NSMF, PARD6A, PILRB, PIM2, PLA2G15, POLR1B, POLR2J2, POR, RBM14,
RBM38, RUSC2, SETMAR, SEZ6L2, SLC12A7, SLC1A3, SLC29A3, SLC31A2, SMAD7, SNAP29, SNPH, SPSB1, STARD13, TACC3, TATDN2, THEM6, TIMM22, TMC5, UBQLN4, XRCC1, ZBTB48, ZC3H12A, ZNF177, ZNF324, ZNF787

Set: isoconazole-2056
